CPC014 HA1E 6H-BRD-K25311561-10.0
Homo sapiens, Enrichr library LINCS L1000 Chem Pert

Set type: genes differentially expressed after treatment with a drug or compound
Resource: https://clue.io/

Up-regulated or higher (44):
- AAK1 (AP2 associated kinase 1)
- AFF1 (ALF transcription elongation factor 1)
- APEH (acylaminoacyl-peptide hydrolase)
- APOBR (apolipoprotein B receptor)
- ARHGEF16 (Rho guanine nucleotide exchange factor 16)
- ATP5MG (ATP synthase membrane subunit g)
- CACTIN (cactin, spliceosome C complex subunit)
- CTRL (chymotrypsin like)
- DACT1 (dishevelled binding antagonist of beta catenin 1)
- ERC2 (ELKS/RAB6-interacting/CAST family member 2)
- GPER1 (G protein-coupled estrogen receptor 1)
- H2BC8 (H2B clustered histone 8)
- HK1 (hexokinase 1)
- IKBKB (inhibitor of nuclear factor kappa B kinase subunit beta)
- IL15 (interleukin 15)
- ITCH (itchy E3 ubiquitin protein ligase)
- ITIH4 (inter-alpha-trypsin inhibitor heavy chain 4)
- KCND3 (potassium voltage-gated channel subfamily D member 3)
- KCNJ5 (potassium inwardly rectifying channel subfamily J member 5)
- LAMP2 (lysosome associated membrane protein 2)
- LHCGR (luteinizing hormone/choriogonadotropin receptor)
- NPHP4 (nephrocystin 4)
- NPTN (neuroplastin)
- PLSCR2 (phospholipid scramblase 2)
- PLXDC1 (plexin domain containing 1)
- PLXNA1 (plexin A1)
- PODNL1 (podocan like 1)
- PODXL (podocalyxin like)
- PTK2B (protein tyrosine kinase 2 beta)
- PTMA (prothymosin alpha)
- RFPL2 (ret finger protein like 2)
- RIMS2 (regulating synaptic membrane exocytosis 2)
- SERPINB3 (serpin family B member 3)
- SLC29A1 (solute carrier family 29 member 1 (Augustine blood group))
- SLC38A6 (solute carrier family 38 member 6)
- SLC38A7 (solute carrier family 38 member 7)
- SNAPC3 (small nuclear RNA activating complex polypeptide 3)
- SOD2 (superoxide dismutase 2)
- SPPL2B (signal peptide peptidase like 2B)
- SQLE (squalene epoxidase)
- SRC (SRC proto-oncogene, non-receptor tyrosine kinase)
- SSTR3 (somatostatin receptor 3)
- TBC1D1 (TBC1 domain family member 1)
- ZNF407 (zinc finger protein 407)

Down-regulated or lower (18):
ADCK2 HLA-DRA CCDC25 ARID5B ANGPT2 GP2 BAZ2A CABIN1 RPP38 DNAL4 MELK PTPN1 CHD7 CHI3L1 AKTIP NOP14-AS1 DYNC2LI1 LPGAT1
